Organism: Homo sapiens
Source: Harmonizome dataset Carcinogenome Chemical Perturbation Carcinogenicity Signatures
Set type: small molecule perturbation
Association: gene-small molecule perturbation associations by differential expression of gene following small molecule perturbation
Measurement: gene expression by L1000 assay

Increased expression (410):
NUCB2, MTHFD2, GLRX, GFPT1, SLC1A4, PYCR1, TRIB3, AARS1, UGDH, SLC35B1, WFS1, TXNDC15, ATF4, PHGDH, RBKS, CHAC1, ASNS, CXCL2, AGR2, HYOU1, RPN1, TXNRD1, EDEM1, FICD, CARS1,
SQSTM1, P4HA2, SLC7A11, DNAJC12, GARS1, PSAT1, PCK2, PDIA4, GMPPA, DNAJB9, CCL2, RBP4, ABHD6, TLR4, ECH1, CALU, CXCR4, HERPUD1, FYN, P4HB, SHC1, NLRP4, USP7, SLC3A2, CTSL,
SARAF, WIPI1, SLC2A10, VSIG2, PRAF2, MANF, RNF187, TXNDC5, C5AR1, FAM114A1, CXCL3, CANX, SSR4, SEC24D, TERF2IP, TMEM39A, PPARG, ARHGEF2, SLC6A9, LOC128125814, BMP4, IL1B, KLHDC2, SLC25A20, EIF4EBP1,
ABCG1, DKK2, SLC33A1, HSP90B1, ZCWPW1, FKBP11, METTL25B, CKAP4, XPOT, TMEM214, UFM1, HYI, SLC39A14, CHPF, CREB3L2, SHMT2, AGA, LAPTM4A, FKBP14, MAP7, MSTO1, SOX9, IL33, TES, SERINC3,
VPS52, ITGA2, STC2, HSPA13, HBB, TM9SF3, FABP4, SIL1, TNFAIP6, P2RX4, IRS2, PDIA6, ANKRA2, HBEGF, TTC17, GRB10, CCPG1, ST6GALNAC2, SCGB2A2, ARFGAP3, APLNR, BICRAL, GALK2, GOLGA3, IFT88,
SEC22B, SPG11, MTARC2, CASK, BPNT1, KLRC1, TM9SF2, NOL3, BABAM2, SLC35F6, ACTMAP, LMAN1, WARS1, CEBPE, YBX2, LY96, EIF2AK3, HMOX1, IL6, NMRK1, ETFDH, SLC1A5, HMGCS2, PTK6, SARS1,
F7, PDXDC1, BCAS4, ARMCX3, SEMA5A, GUCY2C, P3H1, DIO3, ALG11, KDELR3, MYH3, SEL1L, DXO, FPR2, SEC24A, HAGH, DNAJC3, IL20RA, NTRK2, SEC61A1, FTO, HBA1, MARCHF3, CSGALNACT2, TRIM8,
TMED10, EPB41L3, COPB1, PCSK1, FAM174B, INHBE, USP36, MNDA, NPAS2, BICDL1, NFATC3, SPANXB1, CCNJL, MPPED1, NHERF2, ARF4, MNX1, SRPK3, SERPINB8, PITX2, ANXA5, POLD4, PAPSS2, FNDC3A, TFF1,
NANS, SEMA3A, CBX7, IFRD1, G0S2, LCK, TTC13, FMO5, BDKRB2, ST3GAL1, HPCAL1, ATF6, AKTIP, ZFP69B, FUT1, RHOH, DACH1, MS4A3, TARS1, HLCS, SLC22A4, HSPA5, SLC17A5, ATP2C2, GORASP2,
SEZ6L2, STAG3, CD55, GNA14, GPR65, PLA2G4C, PRSS16, DCLK1, TXLNA, GFOD1, ENPP4, DDX10, OARD1, TP73, ANG, CYP2W1, EGR1, CRELD2, LY9, PKIG, CYP4F11, GOLGB1, UBASH3A, IGFBP4, MEP1A,
GMPPB, RETREG1, SCGB1D2, DNAJC10, CCR3, FGF20, SCCPDH, ADGRL4, SMCO4, CYBB, TFF2, TBC1D8B, DAZ2, KLRC3, LOC124900275, COL5A2, HDAC4, RHBDL1, ADRA2A, IL1A, CADPS2, NIT1, IER3, SLC26A1, SEPHS2,
MBNL2, RAP1GAP, MSX2, S100A12, TLR7, MGAT4B, MED8, LMAN2, MAP1B, TSR3, PHF21A, FHL2, TSHR, MRPS18B, FNDC3B, LONP2, CDX2, NCSTN, SULT2A1, CBX4, CYP11B1, GALC, CMKLR2, PDCD1LG2, DHRS7,
CREB3L1, SPCS2, NFE2L3, TMEM45A, HSD17B8, TM6SF1, TMEM156, NARS1, LYPLA1-TCEA1, EPRS1, WDR19, KDELR2, WBP4, CD302, BET1, USH1C, KDM4D, CANT1, CTBS, SLC68A1, SCFD1, MARF1, CR1, ZNF516, PDE1A,
NNMT, SYT1, PDIA5, DERL2, PGM3, CABYR, HECTD4, STX5, C3AR1, PLA2G7, GTPBP2, RUSF1, IFT74, ZCCHC8, COPG1, RHOF, YIPF6, KCNK10, TMEM94, SLC67A1, MILR1, LARP6, SDF2L1, LOC122539214, SEC63,
TBXT, TTC21B, BEST1, UNC50, LRRC36, HSD3B2, TLR6, EEF1AKMT3, STK10, RNASE6, FOXF1, ASPH, VEGFA, PARN, HSD17B2, GSE1, TNFRSF17, CYP11B2, CEP63, FZD10, FOS, RPN2, KAZALD1, SOX30, SEC23B,
PDIA3, SEMA3E, NXPH4, WWOX, LPAR4, APPL2, SCN9A, RNF5, RNASE4, GASK1B, RPGR, ENPP1, ZMYND8, DEGS1, ATRAID, ARMCX2, NAIP, PLGLB2, CHI3L2, POC1B-GALNT4, TNN, SLC35A2, PNOC, NUP62CL, NFE2L1,
AQP9, GYS2, TMEM268, LRRN3, UAP1, WHR1, MFSD6, ABCC3, OLFML3, TMEM208

Decreased expression (306):
DNM1L, YARS2, UQCR10, GTF2A2, HSPB1, SINHCAF, MED21, STMN1, DCK, INTS13, LDHB, INPP4B, BACE2, HSPA8, C1QBP, MSMO1, DSG2, S100A4, MED28, HMG20B, CDC45, PAFAH1B3, HMGCS1, POLA2, CYCS,
ADH5, PSMB8, PYDC1, COX6B1, CCNB2, DNAJC15, TIMM9, RNF111, POLR2F, ARPP19, POLR2I, RGS2, KRT14, ZNF134, UQCRFS1, ATP5PF, SNRPE, SNRNP25, TUBB4B, TICAM1, LSM2, LSM3, TSPAN6, LRRC40, NSDHL,
HMGCR, NYNRIN, PPP2R3C, BZW2, TUBA1B, RECQL, MAD2L1, CRYZ, POLE2, DBF4, MRPL12, MRPS17, NUP54, CAPNS1, PLCB3, GADD45B, HDAC2, HOXA5, ETNK1, PDSS1, MAPKAPK3, PSRC1, MRPL39, MCM5, PSMD3,
SELENOW, MCM10, SS18L2, DNTTIP2, TUBA4A, MCM3, LSM7, ANAPC15, MRPS35, ADI1, UBP1, SUV39H1, GOLT1B, MCM6, ERGIC2, RALGDS, VRK1, CPNE3, ZNF207, GTF3C4, BTBD1, INSIG1, NELFB, ZNF274, FBL,
ATP5PO, MAP3K6, DDX11, TUBA1C, ALDOC, DDX47, DLGAP5, BCS1L, GINS2, QPRT, GRSF1, MTREX, RPP30, PRPF18, BAG3, ATP5F1D, TAC4, UBL5, HERC6, OXSR1, YME1L1, PGCKA1, SESN1, EYA2, PRR15L,
PSME3, CORO7-PAM16, MRPL11, PRPF4, SDHAF3, RABGGTA, KYAT3, PGAM4, NCAPD3, ZNF432, AHCY, RUVBL2, BMAL2, SMYD3, MVP, CCNA2, GEMIN4, SRSF3, PSMD8, TOMM6, AURKA, POLR2H, COA3, TUBA1A, NDP,
NUP93, TSPAN14, NOC3L, OTUD3, NDUFS3, ANP32E, GRWD1, PSMB3, PMPCA, GYG1, PPP1R8, GNPDA1, CMAS, SNRPD2, COMMD8, COPS4, AP5M1, STAP2, GPR88, PSMB10, UBAC1, FGFBP1, ATP6V0B, NXT1, TMSB10,
MRM3, ATP5MC3, CALM2, ARFGAP2, TMEM147, SLC66A2, GTPBP8, ABI1, CCT8, POLE3, HAT1, NLRP2B, DNAJA1, MRTO4, SNRPA, ISCA1, DPP3, HAUS3, CKS2, PCNA, SNRPA1, EXOC1, WDR18, SIGLEC15, FLRT3,
CCNB1, FAM32A, RPA3, VDAC3, RGS20, PSMA4, GORASP1, LAMTOR5, PSMD6, KATNBL1, RPAP3, SDHB, MYBL2, NOL8, TIMM13, NDUFA8, IDI1, CCDC6, TIMM10, ELOVL6, RAB11A, PRPF38B, PRR5, GPN1, JUP,
SF3B5, RPS15, CD320, PPIH, PSMA2, TMEM50A, NDUFS7, UTP3, RACGAP1, CYFIP1, ATP5MJ, CAND1, CDK1, RPL36, SNRPG, RBM42, PSMG2, NDUFAF4, GPR87, TIMM8A, ABHD17A, NAT10, NUSAP1, NPEPPS, ENC1,
CDK2, H2AX, UBE2E1, DAPK1, NME1, SMNDC1, PAK1IP1, CSK, NDC1, GYS1, EIF4E, RESF1, ATP5F1C, GSTP1, SETMAR, BIRC5, CIC, UBA2, NME2, GLO1, CAPRIN2, WBP11, HSPA14, UPK1B, SELENOT,
SPRR1B, H2AC25, NPR2, RFC3, ZNF559-ZNF177, RFK, TAGLN2, ZNF106, RAI1, TBCB, SARS2, ZFP30, LYRM4, ZNF211, TDRD7, HOXA4, ELOC, CKAP2, MSH2, STIL, AURKB, MRPL15, CORO2B, SNRPB2, ATP5MG,
KIF20A, UQCR11, ANGPTL7, POLR3K, FXYD5, LINC02762

Gene list: CRCGN017_MCF10A.TP53.M_24H:L20
cyclosporin-a 32.6 um perturbation at 24 h in MCF10A.TP53.M (Carcinogenome)
